SLC25A11
Homo sapiens, CM4AI KOLF21J CRISPRi Gene Perturbation Atlas, Harmonizome

Up-regulated genes (244):
A2ML1, ACE2, ACO2, ACTR3C, ADAM18, ADARB1, ADGRF5, ADORA3, ALB, ALDOB, ALG10B, AMIGO1, ANXA2R, AP2A1, APOB, ARMH3, ASCL1, ASTL, AVPR1B, BIRC7, BLMH, BTBD10, BTC, C11orf91, C1QL1,
C8orf89, CA9, CACNB4, CALHM5, CAPS, CCDC92, CCDC97, CCL15, CCT5, CD1C, CD53, CEACAM21, CHAD, CLCA2, CLEC12A, CLEC4D, COL8A2, COPG2, COX7B2, CPB2, CSAG2, CT55, CTRC, CXCL2, CXCR6,
CYP2D6, DCAF4L1, DMBX1, DNASE1L1, DOK2, ECD, EFCAB7, EIF3J, ELK1, ENPP6, EOMES, ESPNL, ETAA1, EXOC3L1, EXOSC2, FAM3B, FAM3D, FETUB, FGF21, FGF4, FNDC8, FNDC9, FOXC1, FOXD1, FOXL1,
GAD2, GALP, GAR1, GEMIN7, GGACT, GHRHR, GMNC, GNLY, GOLGA8T, GPT, H3C14, HAND1, HGF, HLF, HLX, HNF1A, HRCT1, HSD17B1, HTR1E, HTRA4, IGFALS, IGHMBP2, IHO1, IL2RA, IL40,
INTS4, IPO8, IRX5, ITIH2, KCNH8, KIAA2013, KIF3C, KISS1, KLF1, KLK6, LAMA5, LCN12, LGALS9, LGSN, LLGL1, LPAR5, LRRC31, LRRC43, LRRC63, LRRK2, LY6S, MAL, MAMLD1, MKRN3, MORC1,
MRGPRE, MRPL32, MRPS28, MS4A15, MYOM3, NAA15, NDST4, NES, NHLRC4, NIBAN3, NKX6-1, NLRP3, NNMT, NOD2, NOL10, NPC1L1, NPPB, NRCAM, NRGN, NRROS, OR10A4, OR10R2, OR3A3, OR52H1, OR56B2,
OR6C6, ORM2, OSM, P2RX2, PASD1, PATE2, PCARE, PDF, PERM1, PGA5, PIM3, PLA2G10, PLEKHA5, PNLIPRP1, PON1, POU5F1B, PRND, PROS1, PRR18, PRSS1, PRSS38, PSD2, PSKH2, PSMB5, PSPN,
PTAR1, PTGFR, PYHIN1, RAB6D, RASGRP3, RCBTB2, RCC1, RGPD6, RNASEH2C, RNF222, ROPN1L, SAG, SASH3, SELP, SEMA4F, SERPINA10, SHANK3, SHLD2, SIDT1, SLC11A1, SLC19A1, SLC22A9, SLC2A13, SLC52A1, SMIM17,
SMIM22, SMIM45, SNRPA, SNTN, SOX18, SPACA5, SPINK13, SPINK6, SPMIP1, SRGN, SSUH2, SULT2A1, SUSD2, SYCP2, SYT3, TEF, TET2, TF, THPO, TICAM1, TIGD1, TIGD3, TMEM121, TMEM128, TMEM156,
TMEM204, TMEM89, TRPV3, TRPV6, TSPAN1, TYR, TYROBP, UGT1A8, VPS35L, VSX2, WAS, WEE2, WFDC9, WNT16, WNT8B, ZAR1L, ZBTB24, ZNF2, ZNF747
